Gene set: CRCGN016_MCF10A.WT.HP_24H:F22
Species: Homo sapiens
Database: Harmonizome dataset Carcinogenome Chemical Perturbation Carcinogenicity Signatures
Description: 2-methylaniline 100.61 um perturbation at 24 h in MCF10A.WT.HP (Carcinogenome)
Set type: small molecule perturbation
Association: gene-small molecule perturbation associations by differential expression of gene following small molecule perturbation
Measurement: gene expression by L1000 assay

Increased expression (14):
- UGDH (UDP-glucose 6-dehydrogenase)
- TIMM22 (translocase of inner mitochondrial membrane 22)
- MKNK1 (MAPK interacting serine/threonine kinase 1)
- PDLIM1 (PDZ and LIM domain 1)
- KLHL21 (kelch like family member 21)
- CRELD2 (CRELD disulfide isomerase 2)
- GCLC (glutamate-cysteine ligase catalytic subunit)
- GADD45A (growth arrest and DNA damage inducible alpha)
- KIT (KIT proto-oncogene, receptor tyrosine kinase)
- RAC2 (Rac family small GTPase 2)
- COPS7A (COP9 signalosome subunit 7A)
- RASAL2 (RAS protein activator like 2)
- MFSD1 (major facilitator superfamily domain containing 1)
- B3GNT2 (UDP-GlcNAc:betaGal beta-1,3-N-acetylglucosaminyltransferase 2)

Decreased expression (26):
HSPA8, ACOT9, SLC35F2, PPP2R5E, S100A8, HAT1, GDF15, TIMM9, PRDX4, CANT1, ACTR10, DNAJA3, APOO, METTL9, BASP1, COA7, RBBP7, SLC13A4, B3GAT1, CAPN2, MAPKAPK3, ZNF248, CLCC1, LOC127933115, TENT4A,
MMADHC
